Organism: Homo sapiens
Source: Enrichr library RummaGEO DrugPerturbations 2025
Set type: genes differentially expressed after treatment with a drug or compound
Resource: https://rummageo.com/

Down-regulated or lower (6):
- AKR1C2 (aldo-keto reductase family 1 member C2)
- AKR1B10 (aldo-keto reductase family 1 member B10)
- CDH19 (cadherin 19)
- PDE5A (phosphodiesterase 5A)
- AKR1C3 (aldo-keto reductase family 1 member C3)
- SLCO2B1 (solute carrier organic anion transporter family member 2B1)

Set: GSE214931 3 V 5 TEMOZOLOMIDE HUMAN
Study: GSE214931
